Organism: Homo sapiens
Source: Harmonizome dataset LINCS L1000 CMAP Signatures of Differentially Expressed Genes for Small Molecules
Set type: small molecule perturbation
Association: gene-small molecule associations by differential expression of gene following small molecule perturbation
Measurement: gene expression by L1000 assay

Increased expression (200):
LAPTM4B, SOX4, SGCE, TENT5A, CAPN1, TPP1, ZHX2, TFPI, DLK1, MN1, ADAMTS1, PHACTR2, GSN, DNAJB2, TRIM29, MMP19, SDCBP, LIMCH1, ID1, RBKS, H2AC6, NEFH, KRT19, LMCD1, ALDH1A1,
CADM1, PLPP1, MLLT11, SFTPC, TM7SF2, GATA6, MSMO1, GJA1, IDH1, SC5D, TGFBR3, CXCL2, CD36, SERPINB9, WNT5A, MATN2, SCGB1D2, TCF4, CFB, IFI27, SQSTM1, STXBP2, ICAM1, YPEL5, CITED2,
RHOB, AOPEP, LUM, ABLIM1, PEG10, BTG1, EHD3, ARID5B, EFNA1, NEU1, PRAME, HMGCS1, MUC1, DEPTOR, CYB5A, GADD45A, ATF3, SERPINF1, CYP4B1, KIF2C, MAGED2, TPM2, COL5A1, NPIPB3, VAMP1,
EPAS1, SYNPO, ASS1, HSPB8, 1060P11.3, IL1R1, RARRES2, APOLD1, SLPI, CRYAB, ZFP36, TRIM16, NEFL, HBP1, HMOX1, UCHL1, MAN1A1, MYLK, LOX, CCNG2, STC2, NEAT1, BCL6, CD55, CBLB,
TPM1, COL5A2, TCEAL2, NFKBIA, RHOQ, TCEAL9, HLA-DQA1, RGS5, KDM3A, FHL1, DES, TNNC1, PDGFD, PELI2, ABHD4, BTG2, FYN, STON1, CTSA, SIDT2, BAMBI, FGG, CDKN1C, SLC34A2, PIK3C2B,
COLEC12, REG1A, FTH1, AKR1C2, GLUL, ACKR3, OSR2, LBH, MAF, AKR1C3, ALCAM, LDOC1, HBB, MKNK2, FOSL2, LPIN1, IL32, FLRT3, RPS6KA2, PDLIM1, SFTPD, TMEM47, AKR1C1, CUX1, NUPR1,
CLIC3, GPC1, SPON2, SORD, SH3BP5, CCN3, IGFBP3, FBN2, MBNL2, NXN, SOD2, DHCR24, GNAI1, MYL9, KLHL24, FADS3, LOC100505650, TSPAN13, RUNX1T1, SLC7A7, CDKN1B, FOXO4, ID3, OLFM1, DUSP1,
SELENBP1, FBLN1, BEX3, CLU, PBXIP1, NTS, ARMCX3, PON2, KDELR3, OLFML2A, PXDC1, FILIP1L, SCGB2A2, ADA, C1S, FAM114A1, GSTM3, TFPI2, PRUNE2, RPL31, WDR7, PEX11A, ITGAV, TOX, PNRC1

Decreased expression (144):
ACOT7, ADRB2, AK4, ANO1, ANP32E, ANXA6, ARHGDIB, ASF1B, ATAD2, AURKB, BCL2, BLM, BRCA1, CA12, CA2, CALM1, CALML3, CBFB, CBR3, CCND1, CD44, CDC25A, CDC45, CDC6, CDCA4,
CDCP1, CDK1, CENPU, CHI3L1, CHST11, CKLF, CXCR4, DBF4, DEFB1, DHFR, DTL, DUSP4, DUSP6, DUT, EIF5A, ENC1, EREG, ETV1, ETV5, EVI2B, EZH2, F2RL1, FABP7, FANCI, FAS,
FEN1, FOSL1, FOXG1, FXYD2, GGH, GINS1, GINS2, GTSE1, H2AX, H4C3, HBEGF, HELLS, HES1, HMGB2, HOXB7, ICMT, IFRD2, IGFBP2, JMJD6, LIG1, LMO4, MAD2L1, MALL, MAP4K4, MCM10,
MCM3, MCM4, MCM5, MCM6, MCM7, MELK, MKI67, MMP1, MMP9, MREG, MTHFD1, MUC5B, MYBL1, MYBL2, MYO10, NELL2, NET1, NETO2, NIBAN1, NPY, NT5E, NUSAP1, PCNA, PDE4B, PHLDA1,
PHLDA2, PLAT, PLK1, PLP2, PNP, POSTN, PRIM1, PRKCH, PSRC1, RAD51, RFC2, RFC3, RPIA, RRM1, RRM2, S100A7, S100B, SCML1, SDC1, SFRP1, SHCBP1, SLC20A1, SOX9, SPP1, SPRY2,
SPRY4, STX1A, SUV39H1, TCN1, TFAP2C, TGFA, TIPIN, TMEM158, TMPO, TOP2A, TRIB2, TYMS, UBE2C, UBE2S, UBR7, UNG, USP1, VRK1, ZWINT

Set: BRD-K49865102_PD-0325901_MDAMB231_24_h_1.11_um
